BRD-A56020723_CA-074-Me_VCAP_24.0_h_10.0_um
Homo sapiens, Harmonizome dataset LINCS L1000 CMAP Signatures of Differentially Expressed Genes for Small Molecules

Set type: small molecule perturbation
Association: gene-small molecule associations by differential expression of gene following small molecule perturbation
Measurement: gene expression by L1000 assay

Increased expression (27):
- 1060P11.3
- ABCC5 (ATP binding cassette subfamily C member 5)
- ABHD4 (abhydrolase domain containing 4, N-acyl phospholipase B)
- AKR1C1 (aldo-keto reductase family 1 member C1)
- AKR1C2 (aldo-keto reductase family 1 member C2)
- AKR1C3 (aldo-keto reductase family 1 member C3)
- ATP1B1 (ATPase Na+/K+ transporting subunit beta 1)
- CBR1 (carbonyl reductase 1)
- CD36 (CD36 molecule (CD36 blood group))
- CES1 (carboxylesterase 1)
- ENPP1 (ectonucleotide pyrophosphatase/phosphodiesterase 1)
- GCLC (glutamate-cysteine ligase catalytic subunit)
- GCLM (glutamate-cysteine ligase modifier subunit)
- GPX2 (glutathione peroxidase 2)
- HSD17B4 (hydroxysteroid 17-beta dehydrogenase 4)
- IFRD1 (interferon related developmental regulator 1)
- IGKV4-1 (immunoglobulin kappa variable 4-1)
- ME1 (malic enzyme 1)
- NQO1 (NAD(P)H quinone dehydrogenase 1)
- OLFM1 (olfactomedin 1)
- PFN2 (profilin 2)
- PGD (phosphogluconate dehydrogenase)
- PIR (pirin)
- SLC7A11 (solute carrier family 7 member 11)
- SQSTM1 (sequestosome 1)
- TXNRD1 (thioredoxin reductase 1)
- UGDH (UDP-glucose 6-dehydrogenase)

Decreased expression (15):
- CD81 (CD81 molecule)
- TIMM9 (translocase of inner mitochondrial membrane 9)
- EPHA3 (EPH receptor A3)
- KLK11 (kallikrein related peptidase 11)
- FBLN1 (fibulin 1)
- NDRG1 (N-myc downstream regulated 1)
- H2AC25 (H2A clustered histone 25)
- IL13RA2 (interleukin 13 receptor subunit alpha 2)
- SLC39A4 (solute carrier family 39 member 4)
- NME4 (NME/NM23 nucleoside diphosphate kinase 4)
- TYMS (thymidylate synthetase)
- IFITM1 (interferon induced transmembrane protein 1)
- STC1 (stanniocalcin 1)
- ZBTB18 (zinc finger and BTB domain containing 18)
- VIM (vimentin)
